Organism: Homo sapiens
Source: Enrichr library LINCS L1000 Chem Pert
Set type: genes differentially expressed after treatment with a drug or compound
Resource: https://clue.io/

Up-regulated or higher (96):
- MAB21L1 (mab-21 like 1)
- IGF2R (insulin like growth factor 2 receptor)
- ASCC1 (activating signal cointegrator 1 complex subunit 1)
- ADSL (adenylosuccinate lyase)
- CFH (complement factor H)
- PSG3 (pregnancy specific beta-1-glycoprotein 3)
- NEU2 (neuraminidase 2)
- RIPOR1 (RHO family interacting cell polarization regulator 1)
- CYP2E1 (cytochrome P450 family 2 subfamily E member 1)
- DGCR6L (DiGeorge syndrome critical region gene 6 like)
- OPRPN (opiorphin prepropeptide)
- CDKL3 (cyclin dependent kinase like 3)
- ATP8B2 (ATPase phospholipid transporting 8B2)
- PVR (PVR cell adhesion molecule)
- NEMP1 (nuclear envelope integral membrane protein 1)
- ANGEL2 (angel homolog 2)
- GRK6 (G protein-coupled receptor kinase 6)
- AP2S1 (adaptor related protein complex 2 subunit sigma 1)
- PRAMEF11 (PRAME family member 11)
- KARS1 (lysyl-tRNA synthetase 1)
- ULK2 (unc-51 like autophagy activating kinase 2)
- PRDM4 (PR/SET domain 4)
- PNLIPRP2 (pancreatic lipase related protein 2 (gene/pseudogene))
- TBC1D1 (TBC1 domain family member 1)
- IDUA (alpha-L-iduronidase)
- PRR16 (proline rich 16)
- INPP5B (inositol polyphosphate-5-phosphatase B)
- DDX28 (DEAD-box helicase 28)
- NOTCH2 (notch receptor 2)
- APOBEC3B (apolipoprotein B mRNA editing enzyme catalytic subunit 3B)
- ITGA2B (integrin subunit alpha 2b)
- ADAM17 (ADAM metallopeptidase domain 17)
- ENSA (endosulfine alpha)
- HSPA1L (heat shock protein family A (Hsp70) member 1 like)
- KHSRP (KH-type splicing regulatory protein)
- IER3IP1 (immediate early response 3 interacting protein 1)
- NPAS1 (neuronal PAS domain protein 1)
- IGHMBP2 (immunoglobulin mu DNA binding protein 2)
- DTX2 (deltex E3 ubiquitin ligase 2)
- GSAP (gamma-secretase activating protein)
- CLOCK (clock circadian regulator)
- HNRNPA3 (heterogeneous nuclear ribonucleoprotein A3)
- GART (phosphoribosylglycinamide formyltransferase, phosphoribosylglycinamide synthetase, phosphoribosylaminoimidazole synthetase)
- NR3C2 (nuclear receptor subfamily 3 group C member 2)
- NR2E3 (nuclear receptor subfamily 2 group E member 3)
- PATJ (PATJ crumbs cell polarity complex component)
- KDM4A (lysine demethylase 4A)
- PIP4K2A (phosphatidylinositol-5-phosphate 4-kinase type 2 alpha)
- PTMA (prothymosin alpha)
- IL16 (interleukin 16)
- APOBEC3A (apolipoprotein B mRNA editing enzyme catalytic subunit 3A)
- PRR14 (proline rich 14)
- KCNK15 (potassium two pore domain channel subfamily K member 15)
- LAMP2 (lysosome associated membrane protein 2)
- ASS1 (argininosuccinate synthase 1)
- ATG4A (autophagy related 4A cysteine peptidase)
- DOCK6 (dedicator of cytokinesis 6)
- TAF4 (TATA-box binding protein associated factor 4)
- ADCY9 (adenylate cyclase 9)
- WASHC4 (WASH complex subunit 4)
- CCND2 (cyclin D2)
- ADRA1A (adrenoceptor alpha 1A)
- NRXN3 (neurexin 3)
- PRPF18 (pre-mRNA processing factor 18)
- NR3C1 (nuclear receptor subfamily 3 group C member 1)
- TGM2 (transglutaminase 2)
- OLFM1 (olfactomedin 1)
- DYNC2LI1 (dynein cytoplasmic 2 light intermediate chain 1)
- IL15 (interleukin 15)
- DOCK9 (dedicator of cytokinesis 9)
- ABCC3 (ATP binding cassette subfamily C member 3)
- KIF22 (kinesin family member 22)
- MIA2 (MIA SH3 domain ER export factor 2)
- NR4A2 (nuclear receptor subfamily 4 group A member 2)
- MTCL1 (microtubule crosslinking factor 1)
- PTPRO (protein tyrosine phosphatase receptor type O)
- CLU (clusterin)
- TAFAZZIN (tafazzin, phospholipid-lysophospholipid transacylase)
- KRT5 (keratin 5)
- IL22RA1 (interleukin 22 receptor subunit alpha 1)
- KNL1 (kinetochore scaffold 1)
- TBC1D9B (TBC1 domain family member 9B)
- ADCYAP1 (adenylate cyclase activating polypeptide 1)
- IVD (isovaleryl-CoA dehydrogenase)
- ABCB9 (ATP binding cassette subfamily B member 9)
- IDS (iduronate 2-sulfatase)
- RAB3GAP2 (RAB3 GTPase activating non-catalytic protein subunit 2)
- IFNGR1 (interferon gamma receptor 1)
- CYP1A2 (cytochrome P450 family 1 subfamily A member 2)
- OGT (O-linked N-acetylglucosamine (GlcNAc) transferase)
- ANGPT2 (angiopoietin 2)
- GPRASP3 (G protein-coupled receptor associated sorting protein family member 3)
- COLGALT2 (collagen beta(1-O)galactosyltransferase 2)
- FAM50B (family with sequence similarity 50 member B)
- IGFALS (insulin like growth factor binding protein acid labile subunit)
- BABAM2 (BRISC and BRCA1 A complex member 2)

Down-regulated or lower (190):
ASB1 GOSR1 EGFL6 EYA2 G3BP1 ICAM3 BCLAF1 BSPRY FFAR3 CENPC HSPH1 AKT3 ARHGAP28 DCP1A HESX1 PAXBP1 CA12 CTSD CD163 TP53BP1 AQP4 CSF3R ARIH2 PSMD2 NFKBIE
CEP85 CD2BP2 COMT CENPM GEMIN4 GJB1 CHD4 CREBZF C3 BTG3 PCM1 GUCA1A ARID5B SMNDC1 DHX34 TMEM230 MAP3K4 CASP10 STAT5B FOXN1 DNAAF2 IGHM NALF2 PRKCQ CHD7
ZNF586 KLHL21 CDK9 CALM1 CHTOP TSR3 ATP2A3 CHD3 CYLD ATXN7L1 HSP90AB1 CYP20A1 CALU TFDP1 HROB ENPP1 MELK B3GNT1 EED FN1 PUM2 CELA2B ARPC2 ERAP1 PPAT
CYP27B1 BBS9 USP14 HDGFL3 CSN3 IPO13 GPR37 CD84 NNT DLG1 CDH1 FCGBP CACNA1I SORBS3 ATP5MJ GPR161 ASMTL-AS1 HOXD10 ADCY2 CCNT2 EML3 HLA-B DENND3 SGCB DDX19A
AQP1 CTRL CSH1 SYP INAVA ADAM22 ANKRD36BP2 ARL6IP4 CHRNA5 JMJD6 KXD1 DNAL4 FUT3 ARHGAP25 APMAP ADH5 ARRB2 CD4 NUSAP1 CDC25B CACNA2D1 LYRM1 LIPA S100A13 HS3ST1
TMEM97 EIF2D CRYZL1 DCPS SLC19A4P ELF5 LRRC15 CASP3 DPYSL3 HLTF ARL4D ALDOB HLA-C CSNK2A1 KIF14 AQP3 IFNA2 GNPDA1 FPR3 AUH CCHCR1 HLF DAXX RXYLT1 FBXL12
GOSR2 CCND3 DSCC1 ANPEP CWH43 CD3G ALDOC GPX7 SESN1 ANXA5 ISOC1 HAND2 FNBP1 BMS1 CCN2 ABCA5 NREP RFC2 FGFR2 GNA12 DSN1 DOC2B CARMIL1 EGFR PHGDH
PLCB3 HFE TMCO1 CDC14B ARID3B CRISP3 COL11A2 ADH7 PSMB10 MNAT1 GAL CCDC33 CREBBP ABCD2 CCDC40

Gene list: CPC005 MCF7 6H-mitoxantrone dihydrochloride-10.0
